# LJP005 MCF10A 24H-YM-201636-10

Organism: Homo sapiens
Source: Enrichr library LINCS L1000 Chem Pert
Set type: genes differentially expressed after treatment with a drug or compound
Resource: https://clue.io/

Up-regulated or higher (108):
- PPL (periplakin)
- PON3 (paraoxonase 3)
- H2BC5 (H2B clustered histone 5)
- SC5D (sterol-C5-desaturase)
- FADS2 (fatty acid desaturase 2)
- IDH1 (isocitrate dehydrogenase (NADP(+)) 1)
- ITGB4 (integrin subunit beta 4)
- P4HTM (prolyl 4-hydroxylase, transmembrane)
- IFI6 (interferon alpha inducible protein 6)
- SLC34A2 (solute carrier family 34 member 2)
- EFNA1 (ephrin A1)
- TSC22D3 (TSC22 domain family member 3)
- GAA (alpha glucosidase)
- BASP1 (brain abundant membrane attached signal protein 1)
- TRIM29 (tripartite motif containing 29)
- RHOV (ras homolog family member V)
- SCD (stearoyl-CoA desaturase)
- GPNMB (glycoprotein nmb)
- PRUNE2 (prune homolog 2 with BCH domain)
- LDLR (low density lipoprotein receptor)
- NEAT1 (nuclear paraspeckle assembly transcript 1)
- C14orf132 (chromosome 14 open reading frame 132)
- TPP1 (tripeptidyl peptidase 1)
- SPINT1 (serine peptidase inhibitor, Kunitz type 1)
- FASN (fatty acid synthase)
- EBP (EBP cholestenol delta-isomerase)
- TNFSF10 (TNF superfamily member 10)
- PRAF2 (PRA1 domain family member 2)
- PROS1 (protein S)
- H1-2 (H1.2 linker histone, cluster member)
- HMGCS1 (3-hydroxy-3-methylglutaryl-CoA synthase 1)
- MSMO1 (methylsterol monooxygenase 1)
- HSD17B7 (hydroxysteroid 17-beta dehydrogenase 7)
- POLD4 (DNA polymerase delta 4, accessory subunit)
- DEPP1 (DEPP autophagy regulator 1)
- FDPS (farnesyl diphosphate synthase)
- PPP2R3C (protein phosphatase 2 regulatory subunit B''gamma)
- KRT8 (keratin 8)
- GJA1 (gap junction protein alpha 1)
- SQSTM1 (sequestosome 1)
- BCL6 (BCL6 transcription repressor)
- NPC2 (NPC intracellular cholesterol transporter 2)
- SCNN1A (sodium channel epithelial 1 subunit alpha)
- GLRX (glutaredoxin)
- COL10A1 (collagen type X alpha 1 chain)
- NPC1 (NPC intracellular cholesterol transporter 1)
- SMPDL3A (sphingomyelin phosphodiesterase acid like 3A)
- CYP51A1 (cytochrome P450 family 51 subfamily A member 1)
- TIMP2 (TIMP metallopeptidase inhibitor 2)
- MME (membrane metalloendopeptidase)
- ACAT2 (acetyl-CoA acetyltransferase 2)
- CARMIL1 (capping protein regulator and myosin 1 linker 1)
- NUPR1 (nuclear protein 1, transcriptional regulator)
- METRN (meteorin, glial cell differentiation regulator)
- NOL3 (nucleolar protein 3)
- INSIG1 (insulin induced gene 1)
- TFPI (tissue factor pathway inhibitor)
- H1-0 (H1.0 linker histone)
- LAMP2 (lysosome associated membrane protein 2)
- MUC1 (mucin 1, cell surface associated)
- ALDOC (aldolase, fructose-bisphosphate C)
- TM7SF2 (transmembrane 7 superfamily member 2)
- LPIN1 (lipin 1)
- IDI1 (isopentenyl-diphosphate delta isomerase 1)
- DHCR24 (24-dehydrocholesterol reductase)
- SLC27A2 (solute carrier family 27 member 2)
- GPX4 (glutathione peroxidase 4)
- MVP (major vault protein)
- ERG28 (ergosterol biosynthesis 28 homolog)
- LXN (latexin)
- CTSD (cathepsin D)
- GRN (granulin precursor)
- GSTA1 (glutathione S-transferase alpha 1)
- FDFT1 (farnesyl-diphosphate farnesyltransferase 1)
- FOLR1 (folate receptor alpha)
- PYCARD (PYD and CARD domain containing)
- LEPR (leptin receptor)
- SREBF2 (sterol regulatory element binding transcription factor 2)
- AHNAK2 (AHNAK nucleoprotein 2)
- HMOX1 (heme oxygenase 1)
- JUND (JunD proto-oncogene, AP-1 transcription factor subunit)
- IDS (iduronate 2-sulfatase)
- IRS2 (insulin receptor substrate 2)
- ORAI3 (ORAI calcium release-activated calcium modulator 3)
- LAMP1 (lysosome associated membrane protein 1)
- PECAM1 (platelet and endothelial cell adhesion molecule 1)
- LAT2 (linker for activation of T cells family member 2)
- CDKN1C (cyclin dependent kinase inhibitor 1C)
- RGS2 (regulator of G protein signaling 2)
- SLC15A2 (solute carrier family 15 member 2)
- DHCR7 (7-dehydrocholesterol reductase)
- CAPN1 (calpain 1)
- HPGD (15-hydroxyprostaglandin dehydrogenase)
- CEACAM5 (CEA cell adhesion molecule 5)
- SQLE (squalene epoxidase)
- CST1 (cystatin SN)
- ACLY (ATP citrate lyase)
- LSS (lanosterol synthase)
- ADGRG1 (adhesion G protein-coupled receptor G1)
- PDZK1IP1 (PDZK1 interacting protein 1)
- FADS1 (fatty acid desaturase 1)
- STXBP1 (syntaxin binding protein 1)
- HMGCR (3-hydroxy-3-methylglutaryl-CoA reductase)
- CRABP2 (cellular retinoic acid binding protein 2)
- CFB (complement factor B)
- CCNG2 (cyclin G2)
- VCAN (versican)
- SLC67A1 (solute carrier family 67 member 1)

Down-regulated or lower (69):
AHSA1 ALDH1A2 ATP1B1 AURKA BLMH CADM1 CCN1 CCNA2 CDC6 CDCA3 CDK6 COL1A1 COL1A2 COL3A1 CSRP2 CXCL8 DBF4 DLK1 ECI2 EGR1 EGR3 EPB41L2 EPCAM FAS FOSL1
GBP1 GINS2 GLIPR1 GLS HBE1 HBEGF HLA-DQA1 HLA-DQB1 HSPA8 ILF2 LDHB LEF1 MBP MCM10 MSX1 MTF2 MYCBP NAV3 NID2 NPTX2 ODC1 P3H2 PLAT PLAUR PRAME
PTCH1 RCAN1 SCGB1D2 SCGB2A2 SDC2 SDF2L1 SHCBP1 SLC26A2 SLIT2 TUBB TUBB2A TUBB4B TUBB6 TYMS USP7 WNT5A YKT6 YWHAB ZWINT
